Organism: Homo sapiens
Source: Enrichr library LINCS L1000 Chem Pert
Set type: genes differentially expressed after treatment with a drug or compound
Resource: https://clue.io/

Up-regulated or higher (66):
- ADD3 (adducin 3)
- ADGRG2 (adhesion G protein-coupled receptor G2)
- AKR1B1 (aldo-keto reductase family 1 member B)
- ANXA1 (annexin A1)
- APOE (apolipoprotein E)
- ATF3 (activating transcription factor 3)
- BTG1 (BTG anti-proliferation factor 1)
- CAV2 (caveolin 2)
- CBLB (Cbl proto-oncogene B)
- CCNG2 (cyclin G2)
- CD55 (CD55 molecule (Cromer blood group))
- CDC25B (cell division cycle 25B)
- CILP (cartilage intermediate layer protein)
- COQ8A (coenzyme Q8A)
- DEPP1 (DEPP autophagy regulator 1)
- EFEMP1 (EGF-like fibulin extracellular matrix protein 1)
- F11R (F11 receptor)
- FGFR2 (fibroblast growth factor receptor 2)
- GABARAPL1 (GABA type A receptor associated protein like 1)
- GADD45A (growth arrest and DNA damage inducible alpha)
- GADD45B (growth arrest and DNA damage inducible beta)
- GBP2 (guanylate binding protein 2)
- GJA1 (gap junction protein alpha 1)
- GNG11 (G protein subunit gamma 11)
- GPX3 (glutathione peroxidase 3)
- GPX4 (glutathione peroxidase 4)
- HBP1 (HMG-box transcription factor 1)
- HERPUD1 (homocysteine inducible ER protein with ubiquitin like domain 1)
- HLA-DPA1 (major histocompatibility complex, class II, DP alpha 1)
- HLA-E (major histocompatibility complex, class I, E)
- HMOX1 (heme oxygenase 1)
- HSD17B11 (hydroxysteroid 17-beta dehydrogenase 11)
- IGF2BP3 (insulin like growth factor 2 mRNA binding protein 3)
- IL15 (interleukin 15)
- IRS2 (insulin receptor substrate 2)
- KIF14 (kinesin family member 14)
- KLF2 (KLF transcription factor 2)
- KLHL24 (kelch like family member 24)
- MME (membrane metalloendopeptidase)
- NEAT1 (nuclear paraspeckle assembly transcript 1)
- NRN1 (neuritin 1)
- NTRK2 (neurotrophic receptor tyrosine kinase 2)
- PCK1 (phosphoenolpyruvate carboxykinase 1)
- PDCD4 (programmed cell death 4)
- PDGFD (platelet derived growth factor D)
- PIK3IP1 (phosphoinositide-3-kinase interacting protein 1)
- PLAU (plasminogen activator, urokinase)
- PTK2 (protein tyrosine kinase 2)
- RARRES1 (retinoic acid receptor responder 1)
- RIOK3 (RIO kinase 3)
- SAT1 (spermidine/spermine N1-acetyltransferase 1)
- SFRP1 (secreted frizzled related protein 1)
- SKAP2 (src kinase associated phosphoprotein 2)
- SLC35F2 (solute carrier family 35 member F2)
- SNHG32 (small nucleolar RNA host gene 32)
- SPTBN1 (spectrin beta, non-erythrocytic 1)
- SRGN (serglycin)
- SYNE2 (spectrin repeat containing nuclear envelope protein 2)
- TFPI (tissue factor pathway inhibitor)
- TFPI2 (tissue factor pathway inhibitor 2)
- TMT1A (thiol methyltransferase 1A)
- TSC22D3 (TSC22 domain family member 3)
- TSPO (translocator protein)
- TXNIP (thioredoxin interacting protein)
- VNN1 (vanin 1)
- YPEL5 (yippee like 5)

Down-regulated or lower (34):
- ACTN1 (actinin alpha 1)
- BAG2 (BAG cochaperone 2)
- BAZ1A (bromodomain adjacent to zinc finger domain 1A)
- CD44 (CD44 molecule (IN blood group))
- CDC25A (cell division cycle 25A)
- COXFA4L2 (cytochrome c oxidase hypoxia associated subunit FA4L2)
- DUOX2 (dual oxidase 2)
- EREG (epiregulin)
- FEN1 (flap structure-specific endonuclease 1)
- GUCY1A1 (guanylate cyclase 1 soluble subunit alpha 1)
- JMJD6 (jumonji domain containing 6, arginine demethylase and lysine hydroxylase)
- JUN (Jun proto-oncogene, AP-1 transcription factor subunit)
- LBH (LBH regulator of Wnt signaling pathway)
- LEF1 (lymphoid enhancer binding factor 1)
- MARCKSL1 (MARCKS like 1)
- MAT2A (methionine adenosyltransferase 2A)
- MYLK (myosin light chain kinase)
- NOP16 (NOP16 nucleolar protein)
- PHLDA1 (pleckstrin homology like domain family A member 1)
- PODXL (podocalyxin like)
- PPP1R3C (protein phosphatase 1 regulatory subunit 3C)
- REEP1 (receptor accessory protein 1)
- RNF128 (ring finger protein 128)
- RRS1 (regulator of ribosome synthesis 1)
- SCG5 (secretogranin V)
- SERPINB2 (serpin family B member 2)
- SERPINB3 (serpin family B member 3)
- SNX7 (sorting nexin 7)
- SPRR3 (small proline rich protein 3)
- TBX2 (T-box transcription factor 2)
- TCN1 (transcobalamin 1)
- TF (transferrin)
- TMEM158 (transmembrane protein 158)
- TRAPPC3 (trafficking protein particle complex subunit 3)

Gene list: LJP005 MCF10A 3H-NVP-BEZ235-0.37
